# GSE146074_6_v_7_ly6e_mouse

Organism: Mus musculus (genes given as human orthologs)
Source: Harmonizome dataset RummaGEO Gene Perturbation Signatures
Set type: gene perturbation
Association: gene-gene perturbation associations by differential expression of genes across RNA-seq samples from NCBI GEO
Measurement: gene expression by RNA-seq

sp spleen gender female conditional ly6e knock wt inoculation pbs time 5 p.. sections murine vs sp liver gender female conditional ly6e knock ko inoculation mhv time 5 p.. sections murine (RummaGEO, )

Decreased expression (976):
RPGRIP1, CDC14A, KIAA0040, DLL1, AP1G2, FAT3, BCL2, SCG5, PPM1E, OLFML2A, KMT2A, HES5, TREML2, ADAM11, MTSS2, HPS3, FCHSD2, PCDH15, PIM2, SYT11, ADGRV1, CEP97, MGAT4A, RHOH, POU1F1,
ELL3, HNRNPH1, CD6, CYFIP2, RPS3A, ARHGAP39, CD5, PTK2B, PREX1, HAP1, MFSD2B, ATP8A2, ZCCHC7, FFAR1, ABCA7, N4BP2, AKAP5, GREM1, CC2D2B, TASOR, KCNH1, PHTF2, KCTD12, NUP210, TRIM10,
PLXDC1, PTPN22, SYK, TRIM59, L1CAM, XKRX, PIP5K1B, NSG2, PLA2G4F, SMC6, MALT1, GPR137C, SLC12A6, IL17C, CHD2, LEF1, CLEC9A, CBX7, CD2, TXNDC16, TENT5C, CRLF3, NOS1, KCNG3, RBM4,
RASSF2, COL26A1, ARHGAP30, FLT3LG, GIMAP8, ADAMTS10, AKAP8, PRKCB, UNC13D, KCNAB2, CYTIP, HSH2D, TSPO2, KCTD14, EGR3, PACSIN1, SIPA1, MS4A2, CHST10, PTS, TEF, IFT80, SENP1, BLNK, JAKMIP1,
OPRM1, MLLT6, INPP4B, TLE2, CEP295, PARVG, BICDL1, AMZ1, ITGAE, GFRA2, DMTN, ARL4C, CCL21, TET3, ARGLU1, CCDC134, RASA3, NPY1R, PIK3IP1, GATA1, APBB1IP, SPIB, CCR6, B3GNT5, SNED1,
HLA-DOA, DMTF1, CDC25B, ARHGAP25, ERMAP, DDX17, ST8SIA1, AVPR2, PSD, ITGAD, IRF4, ELMO1, SPTB, MEF2C, STK10, ADGRL3, TNFRSF13C, XNDC1N, FGD2, ZNF827, ARID3B, SLC25A36, IL9R, FFAR2, MPHOSPH9,
DNAJC7, SETD1B, RUNX3, CR2, SRGAP3, MCF2L, SMARCA2, GDF11, NFATC1, SERPINB10, VRK1, STAR, DSC3, ALX4, ADD2, DIRAS2, LRP8, SENP7, KIF21B, IL27RA, BCL7A, PRR33, DBP, CHEK2, LDB1,
MYCL, RASSF4, DZIP1, ACIN1, CCR7, TEX9, ANKRD13D, COLQ, IL21R, BHLHE41, CELF2, RRAGB, SAMD11, LRRK2, CHD6, ZGPAT, RNASE6, STAC2, APBA2, PDE7A, RBM12B, BFSP2, HNRNPUL2, SCART1, FOXP3,
LUC7L3, DOCK11, TSPAN33, BLK, NIN, TMEM131L, LBH, GRAMD1A, LYNX1, HLA-DOB, PI16, BRWD1, AGTPBP1, MAP3K19, PPM1M, RGS14, LCK, SPNS3, CEP128, NR2C2, SLC5A11, IGF2, PABPC1, PTPRC, ARHGEF18,
HLA-DMB, PRPF38B, B3GNT8, SMIM5, NFATC2, PRKD2, CXCR5, PPP1R16B, ASPHD1, SLAMF6, DNAJB13, PARD3, DYNLT2, EYA1, CENPF, POLI, SLC4A8, SLC60A1, RASSF5, SYNE3, SFPQ, GRIPAP1, GRK2, ZBTB18, CHST1,
RASGRP2, TTYH3, FOXN3, TMCC1, BCL11A, GRIN2C, ITK, POU2AF2, FRAS1, PNISR, NACAD, SNRNP48, AIM2, TSPAN10, TSPAN32, PDZD2, ENTREP3, CEP72, MYCBP2, KCNRG, ZFYVE28, ETS1, NKX3-2, HEMGN, LSMEM2,
MYBPC1, SFI1, FHOD3, DNAH8, PRR29, LOC124904660, MLLT3, FAM78A, PKIB, ATCAY, SLC9A9, DGKI, RUFY2, CEP152, SNN, HNRNPR, RCSD1, CRISPLD1, ZNF740, MBP, BIN2, ZFR2, LIMCH1, LRTM3, GLI1,
PTPRU, CCDC171, HVCN1, RALGPS2, ADCY7, COL11A2, BRD8, PRKCQ, WDR97, ADAMTS20, PRP4K, KRIT1, BANK1, SEMA5A, KCNG1, IKZF1, INSYN2B, PROM2, EMID1, GTF2IRD2, CTNND2, MDM4, TRIM17, TNFRSF13B, CDH8,
FYB1, TTLL3, COL8A2, RASGEF1A, MYO1H, ARHGAP4, DEF6, SLC9A7, ENO3, FAM53B, RHCE, ADD3, GRK6, GIGYF1, CMYA5, IRAG2, MADD, SEC22C, ZNF692, RHOBTB2, TRAF3IP3, SRPK3, EPB42, PGAP1, CACNB1,
ARHGAP26, RABGAP1L, IFT140, ANKRD16, KIF23, VAMP2, CD74, CIT, ZNF366, ZNF831, ALAS2, ANKRD12, FCHO1, HDAC9, RHBDL3, FNBP4, LMBR1L, MAP3K1, PRG3, CCDC92B, ZNF385C, ZCCHC18, GPR152, ANKRD11, ADRA1D,
RYR2, TMED8, FCRLA, CCDC142, GIMAP1, ASB2, ANKRD61, CLIC3, PRKDC, MBD4, ZNF292, TRPM2, RFX7, CCDC88A, ITGB7, GPR174, EPS8L1, TRA2A, TBC1D4, TMEM72, GMIP, RAPGEF6, KLHL24, RAD9B, TLR1,
SEC11C, TFEB, RASAL3, WDFY4, PAG1, MATCAP1, KCND3, MPP2, GRK3, ACHE, DOCK2, ICOSLG, XCR1, MICAL1, SOWAHA, BOD1L1, MAST1, TNIK, CCND3, DENND1C, RSF1, FBXL20, ARHGAP45, CYLD, CBL,
SASH3, NLRC3, KMT2C, DOCK8, OGT, KAT6A, ARID4B, RGS10, SLAIN1, NKX2-3, SESN3, PNN, AKAP8L, RSRP1, IKZF2, ITPR3, TLX1, FAM117A, IL5RA, BCL11B, ARMC9, CNTROB, C2CD5, MAP4K1, ITPR2,
XYLT1, CCDC82, CLK2, AKNA, APLNR, NFKBID, CCDC88C, SLC8A2, EDN3, RIPOR2, HDAC7, FCRL5, RAB6B, SNX29, RBM6, VPREB3, CYB561A3, GRAP2, C1orf159, NFKBIE, TENM4, PHF21A, TMCC2, KLHL14, RCCD1,
PCDHA6, COX6A2, YLPM1, HDAC10, OR13D1, FNBP1, IPCEF1, LHCGR, TET1, NIBAN3, RAB37, KCNJ9, ARHGEF1, MTURN, TCF3, COL7A1, ASH1L, C4orf50, KCNA2, CD3E, NOTCH3, MGST2, IZUMO4, GABRR2, MUC6,
RASGRP1, MAST3, GCSAM, CEMIP, PSD2, ATP8A1, RFLNB, UNC5CL, SH3KBP1, SCML4, DGKA, GP1BA, EPOR, DGKD, SORL1, NKX2-5, CROCC, FREM2, FOXP1, MYB, BRF1, LAX1, RMI2, SRRM3, MATK,
APOBEC3H, TRIM7, CTNNA3, FCMR, RNF167, UBXN11, RGS18, ZUP1, CREBRF, ANKRD44, SLAMF1, JARID2, FER1L5, TESPA1, VAMP1, TMOD2, EXTL1, GPR83, PIK3C2B, PIGV, LAT, GBA2, CD79B, MAP4K2, RABEP2,
TMC6, EBF1, S1PR4, ABLIM1, BACH2, TMEM35A, PTPRCAP, DENND3, CHST3, KCNQ5, FGF13, ZSCAN20, ASPNAT, DENND4B, SLC1A3, PPFIA4, KCNA3, ZPBP, TBC1D10C, TNNI3, PALM3, TRIM58, VAV2, TTN, CD79A,
HAS3, PPP3CA, PITPNM3, CCR9, SLTM, LRRC18, PWWP2A, ZBTB37, IL12A, N4BP2L1, SYNPO2, THEMIS, AGAP2, ESPN, CD37, GAPT, DCLK2, IKBKB, PWWP3A, RASAL1, COCH, CD200, HS6ST2, SLC38A1, TIA1,
PTCHD1, ST8SIA6, ST8SIA4, SESN1, ARHGEF4, TNFAIP8, DTX1, DSCAM, CEP89, SATB1, SH2D3C, MAPK8IP3, CACNA1E, CAMK4, ADNP, GABPB2, BTNL2, CACNA1H, KBTBD11, ZER1, GRM8, SWAP70, ITGA4, SLITRK4, RNF145,
LENG8, CRHR1, SEPTIN6, CARMIL2, SCAI, MDC1, STX16, GPRASP2, CLIC5, NR5A1, IL7R, PTGER1, CBFA2T3, POU2F2, CLK1, KEL, FBRS, SPTA1, IFFO1, TAGAP, FBXL12, MYO5A, POU2AF1, CD4, SLFN14,
BCAR3, TRAF5, SLC1A5, MZB1, IQCE, LYL1, MSS51, SGIP1, ANKRD35, MAP3K9, TRAT1, KMT5C, BTLA, SUSD1, SAP25, CENPA, POLG2, MNS1, NUMA1, GPR183, PPP1R9B, ABCA9, HCRTR2, ANKRD23, LIMD2,
PCNT, DOK3, E2F2, OR51F1, REL, NFAM1, ATP2A3, UPF3B, FCER2, LRRC45, USP11, ZNF318, SMCO1, RFX5, IKZF3, C16orf54, CSMD1, RDM1, TSPAN13, KHNYN, PHF1, ADAM19, SEMA4D, PATZ1, ATOSA,
ADAM28, REXO2, DAPL1, RYR3, EDARADD, RASGRP4, ARHGEF6, SLC38A9, MAPK11, KCNN4, DOCK10, TP53I11, CERS4, TCHP, ANK1, NXPE3, BAZ2B, SLC14A1, NAPSA, CARNS1, HECTD4, C5orf34, MYO1G, CREB1, FLT3,
TMEM150B, IL16, RFX2, HEXD, SMC4, SGPP2, SIDT1, NFASC, SLC4A1, CEP250, STK4, FAM149B1, PLEKHG2, KIF20B, PDCD4, IL10RA, IGFBP3, KIFC2, BTK, GABBR1, CNTRL, PIP4K2A, SCAPER, BEND4, NIPAL2,
LENEP, PAX5, RUBCNL, CCR3, TNXB, RGS3, CHD3, CRIP3, TONSL, STAP1, FMNL1, DENND2D, RFTN1, SUSD3, SAMD14, SRRT, CD27, TNNT3, NEMP2, KIAA1328, CECR2, MYBPC2, LMAN2L, RIMS3, CARD11,
MYLK3, KMT5B, PHF14, HLA-DMA, STK38, LSP1, RASGRF2, SP100, SCN4B, UBASH3A, ATF7IP, CRACD, CD72, CSK, TBX6, WNT7A, TCTN1, POLM, PTP4A3, HNRNPH3, CNOT3, PPP3CC, AFF3, LAT2, BEND5,
KMT2D, CX3CR1, WHRN, LRCH4, KCNJ16, CTSE, PSD4, CD83, HS3ST2, RGL2, CARD6, ITSN2, MKI67, TXK, TMC8, FNDC9, ARHGAP15, GRM6, SSUH2, CD226, DISC1, GRAMD4, ARHGAP17, OBSCN, UNC5C,
PER3, CCDC88B, NUGGC, PLCG2, FAM167A, GDPD2, KCNJ10, TMEM132C, KLHDC1, GRK4, SNX30, DERL3, CCDC167, ARHGAP9, ACSS1, OR4P4, CCR4, PKN1, TCF7, FRYL, COL27A1, POU2AF3, SKAP1, ANKRD10, CCSER1,
CEP63, FCAMR, RUBCN, AJM1, ITGAX, ACRBP, SEPTIN1, RASA4, CACNA1I, SCN2B, LTA, NXPE4, RPS6KA5, CD24, ACAP1, RTL6, ROCK1, ADAM22, KAZALD1, VPS13A, TFDP2, UTRN, HERC3, ARHGAP19, PIK3CD,
CDHR3, RBM5, PLPPR3, SLURP1, TMEM121B, KCNH6, AGBL1, LTB, SNRNP70, SBK1, RBM33, PTPN7, HLA-DQA1, TRAF1, GGA3, ARID4A, FAM168B, GGA2, FGD3, CDKN1B, ZMAT1, GPR18, SCN4A, ANKLE1, SNCA,
LPCAT1, TTC14, CA1, GPR132, GIT2, RASGRP3, NLRC4, TMEM163, LRRC1, GAD1, KDM3B, PAXBP1, ANGPTL1, IZUMO1R, HAUS1, BANP, ZNF329, REEP2, FAM193B, KCNA7, TNRC6C, ADAT1, ATRX, GLCCI1, ADAM33,
SEMA4F, COL19A1, CD19, KMT2B, RERE, CLASRP, TNN, KLF1, MFNG, CSMD3, OTULINL, FAR1, CHAD, CEP295NL, PLCB2, FRY, CBX6, CD22, SLCO5A1, SHISA8, SELL, JCHAIN, MACF1, ZNF521, RHOF,
SAFB2, LMO2, MCOLN2, ADAMDEC1, CIITA, CAMKK2, LYPD6B, ORAI2, CRACR2A, TNRC6B, BSN, SNX22, NIPAL3, GALNT12, SHANK1, MCOLN3, CXCR4, SETBP1, RBM38, NPNT, KMT2E, PAN3, ZCWPW1, TNFRSF25, RNF122,
NEBL

Study: GSE146074
Link: https://rummageo.com/term-search?q=GSE146074
